Gene list: GSE71972 9 V 10 HISTAMINE HUMAN
Species: Homo sapiens
Database: Enrichr library RummaGEO DrugPerturbations 2025
Study: GSE71972
Set type: genes differentially expressed after treatment with a drug or compound
Resource: https://rummageo.com/

Up-regulated or higher (28):
AKIRIN1 AP4M1 ARFGAP2 ATOH8 BCAR3 CCDC195 CEACAM1 FGFR3 GSDME GTSF1 IL1B IQCC KDSR LONRF3 MAD2L1BP NPR2 NR4A3 NUFIP2 PRKAG2 SIK2 STC2 STX12 TOP1 UNC13D URGCP
VN1R5 WARS1 YWHAZ

Down-regulated or lower (15):
ARHGAP28 HIF3A INPP5D KIT MMP7 MXD4 NLRP1 NR1D2 PRKG2 ST6GAL1 THSD7A TIPE1 TMEM131L TRIM56 ZDBF2
